Gene set: GNLY
Species: Homo sapiens
Database: Harmonizome dataset LINCS L1000 CMAP CRISPR Knockout Consensus Signatures
Description: granulysin. The product of this gene is a member of the saposin-like protein (SAPLIP) family and is located in the cytotoxic granules of T cells, which are released upon antigen stimulation. This protein is present in cytotoxic granules of cytotoxic T lymphocytes and natural killer cells, and it has antimicrobial activity against M. tuberculosis and other organisms. Alternatively spliced transcript variants encoding different isoforms have been identified. [provided by RefSeq, Jul 2008] (NCBI Entrez Gene Database, 10578)
Link: https://ncbi.nlm.nih.gov/gene/10578
Set type: gene perturbation
Association: gene-gene associations by differential expression of gene A following perturbation of gene B
Measurement: gene expression by L1000 assay

Increased expression (250):
CA2, XIC, STK10, SFRP4, NUSAP1, TUBB2A, SPON2, TARP, CASP1, SPON1, GPM6B, FKBP11, PRDX2, MMP11, CXCL12, HSD11B1, CXCL8, G0S2, STEAP1, TRIB2, MDK, HSPA2, LCN2, COL11A1, RASGRP1,
TSPAN13, ASRGL1, NDN, VCAM1, CDC42, CX3CR1, IFITM1, EIF5A, F12, S100A8, IFI6, RHOB, LTB, KLF2, ARG1, KLF6, GZMA, ADH5, ANXA6, NPIPB3, OSR2, AZGP1, FCN1, PLP1, OSBPL8,
IFI27, EGR3, IL7R, CDC20, CTSK, COMP, KLRK1, TRAPPC2L, NKG7, TXNDC9, ISG15, KLF10, TM4SF4, DMTF1, IRF7, SOD2, AHNAK, PLA2G2A, PGGHG, PRKAR2B, DDIT3, GAL, MAFB, THBS1, THY1,
UGT2B28, TMEM45A, PTGES, GPR37, POLE2, DEFB1, GRB14, EMP3, CD36, SEM1, KHDRBS3, IL32, PUF60, S100A9, MMD, IGF1, ITM2C, AGT, F13A1, PLIN2, JUNB, MT1E, SCG5, SORD, ISLR,
DMAC2L, ATF3, MPHOSPH6, IL10RA, APOBEC3A, MARCKS, HMGCS1, KRAS, UGT2B15, DLGAP5, ARID4A, KLRB1, EEF1A2, CHIC2, KLF9, PDZK1, SLC16A1, CRABP2, ECM2, MFAP2, GLIPR1, BIRC3, NPRL2, ETNPPL, IGFBP2,
ZNHIT1, GUK1, GLRX5, NSMF, WASHC4, AKAP12, CARHSP1, SSX1, PRR5, PTER, IFITM2, IL6R, CYB561, PDZK1IP1, RARRES2, JPT1, SEPTIN11, LST1, AMMECR1, ASXL2, S100A7, ASS1, MTCH1, NDUFB7, PPBP,
GZMK, HSPA4L, MFAP3L, RPP40, GAPDH, MMP3, COG2, VCAN, CRISPLD2, PTPRG, TOM1L1, CCR7, LRCH4, CILP, OLFML2B, BTG1, CSTB, HPRT1, ECI2, CSTA, DCN, GSDMB, REG3A, GNB2, DNM1L,
PFKM, KLK8, CDKN3, CLGN, AQP9, SNAI2, GNLY, S100P, NDFIP1, F2RL1, FAM117A, PRF1, ADH1C, HERC5, AK4, RESF1, ARHGAP45, NLRP2, MOCS2, CASP10, GFPT2, TXNIP, AP2S1, CPM, NAT1,
ADD3, HPR, NMD3, NSUN5, MTA1, ACSM3, CCN3, GRAMD1C, HTR2B, SELL, UROD, IL2RB, IER3IP1, TNNT1, NAMPT, MRPS18B, CROCCP2, SCO2, ACTN1, PSAT1, CD81, PCK1, CYBA, GUCY1A1, PRKACB,
BPHL, GABARAPL2, ABHD5, ESR1, BLVRB, C1R, DUSP6, REC8, ABCG2, DNMT3B, RASGRP2, COL6A2, UGCG, ADM, AP1S1, HAL, ABHD17A, ATXN3, DSP, RNASET2, NEDD8, CLDN15, TDO2, SEC61G, ATP5PD

Decreased expression (250):
GNAS, PCNA, RPS4Y1, KDM5D, EIF1AY, TM4SF1, DDX3Y, LIMCH1, CYP4B1, LMO3, HOPX, SFTPA2, A2M, MYH11, SPOCK1, JAG1, PCP4, ITM2A, CADM1, LDOC1, SOX11, POSTN, SFTPB, PLCB4, RGS5,
PBX1, PDE8B, TCTA, DPYSL3, KANK1, GABRE, SFTPD, MALL, ZNF185, ANOS1, MGP, KRT7, CDS2, MEIS1, TMX4, ARHGDIB, MPZL2, TACSTD2, ADAM9, CEACAM6, MET, DMD, ADGRF5, RBPMS, ID1,
ZBED2, SFTPC, DYNLL1, GPRC5A, FBXO21, ERLIN1, NOP56, AMIGO2, TGM2, PFN2, PODXL, USP9Y, HGF, FOLR1, PDGFC, MB, TESC, SNRPB, CEACAM5, CELSR1, IGSF3, CREB3L2, ZBTB16, SLC6A14, TTTY15,
LGALS3BP, BTBD3, TACC1, GPC3, RPS6KA2, SLC34A2, CLIC5, PTDSS1, ELF5, HEY1, SCGB1A1, TACC2, AKR1C2, CMAHP, PLS3, VIPR1, ASAP2, ADGRL2, CTSH, PLCB1, SPRR3, MTUS1, ASPH, GGT1, CA4,
MSLN, ADARB1, ARHGAP44, NEDD9, PSCA, CD9, WIF1, TSPAN8, VEGFC, EPS8L2, WWTR1, PANK2, LRP4, ANXA3, SYNM, KCTD9, RGCC, FGG, CTSB, RFTN1, MGLL, NBEA, GNE, NAV2, TENT5A,
PTPRA, ABCG1, GSDME, AKT3, CD320, GGTLC1, USP6NL, PDLIM1, FZD6, KCNJ16, MAB21L2, UXT, SLC24A3, RIN2, CRTC3, ALDH3A2, PRNP, BHLHE41, STK39, ATP9A, GRK5, TNS1, CHGB, PSMD5, BASP1,
ADCY1, MLLT3, ABCC1, IKBKE, L1CAM, SLCO3A1, NEBL, PMP22, ZNF580, ARMCX2, DUOX1, DTX4, ANPEP, RRBP1, LRP12, LAMP3, UBE2G1, NLGN4Y, ZMIZ1, SIRPA, RGS13, GPD1L, KCNMA1, SCNN1A, MAB21L1,
SNX5, MTERF3, OLFM1, KRT18, CDK2AP1, PPP1R3C, CEACAM1, SLCO4A1, KCNN4, IRAG2, SWAP70, HK2, KRT13, RGS1, MTDH, PHACTR2, CLIP3, IRAK1, GPNMB, KIF16B, CRYBG1, SEMA4A, ST18, RFX5, SERPINA1,
LHFPL2, DKC1, ENTREP1, PDE10A, MTMR1, CLIC3, MTRR, DOCK9, CDH13, NINL, EPB41L4B, ACTA2, YBX1, C11orf71, SPINK5, FAM13A, GNA14, RERE, CENPB, AREG, DKK1, RBCK1, LARP6, AFP, NFIB,
ARNT2, MCTP2, SIM2, HEG1, TMEM243, IDH3B, FBP1, TOX, SPARC, EPS8, ADAMDEC1, IL1R1, SLC27A3, EDN3, ETV5, DNMBP, FOXJ3, CAPG, BDNF, ITGA3, MBD2, VIM, TLE2, EIF4G2, ENOPH1
